# CRCGN014_HEPG2_3H:I04

Organism: Homo sapiens
Source: Harmonizome dataset Carcinogenome Chemical Perturbation Carcinogenicity Signatures
Set type: small molecule perturbation
Association: gene-small molecule perturbation associations by differential expression of gene following small molecule perturbation
Measurement: gene expression by L1000 assay

2-oxo-1,1-dipropylhydrazine 21.27 um perturbation at 3 h in HEPG2 (Carcinogenome)

Increased expression (25):
GPER1, ANO1, LCN2, ADRB2, SMARCD2, MLLT11, NR1H2, MYLK, STXBP2, ABCC5, NOSIP, HERC6, CBR3, SNAP25, RXYLT1, HOXA10, INPP4B, PPARG, CYBA, TNIP1, NOL9, KIF5C, TSPAN14, CCL2, GPATCH8

Decreased expression (20):
IARS2, RAI14, ADI1, CNDP2, SNX11, TLR4, PCNA, GRB7, SLC7A5, TARBP1, ZNF586, DSG2, CASP7, CSK, RPS4Y1, ST6GALNAC2, RFC2, NRIP1, GNAS, NEDD9
